CLEC4G
Homo sapiens, Harmonizome dataset LINCS L1000 CMAP CRISPR Knockout Consensus Signatures

C-type lectin domain family 4, member G. This gene encodes a glycan-binding receptor and member of the C-type lectin family which plays a role in the T-cell immune response. Multiple transcript variants encoding different isoforms have been found for this gene. [provided by RefSeq, Oct 2011] (NCBI Entrez Gene Database, 339390)

Link: https://ncbi.nlm.nih.gov/gene/339390
Set type: gene perturbation
Association: gene-gene associations by differential expression of gene A following perturbation of gene B
Measurement: gene expression by L1000 assay

Increased expression (250):
CXCL12, DKK1, MX1, S100P, COG7, AKAP12, ISG15, C7, IFIT1, PCDH9, LCN2, GPM6B, LGALS13, MUC5AC, THBS2, MGP, CRABP1, IFI44L, GLDC, ALDH1A3, TCN1, RNASET2, NR2F2, IFITM1, FBLN5,
ABCA8, MT1F, ARID4A, TSPYL5, PDIA3, BMP4, HOMER1, GNAS, PEBP1, CFI, GABRP, TFPI, ROBO1, MKNK2, PROM1, C14orf132, KCNJ16, NEBL, SRPX, DAXX, DDX11, PLLP, FAM171A1, SLPI, PBX3,
EMP2, GREB1, SLC5A6, PCSK1N, IFIT3, PEG3, NPY1R, ADD3, FLRT3, ADH1B, TPBG, IFRD2, CDH1, SORBS1, MT1HL1, G0S2, MT1H, ANK2, HERC5, PTPRN2, SERPINA3, DHTKD1, CES1, PSMA7, RBMS1,
COLEC11, AKR1C2, S100A7, INAVA, PHLDA1, RARRES1, FEZ1, OLFML3, KRT23, HPD, TCF7, EIF5A, ZMAT3, LRRN3, ACAA1, ACTG2, PADI2, CCNG1, ATIC, PTGIS, CEBPD, OLFM1, LTB, ACTA2, BEX1,
IDH2, SRPX2, CNN1, P2RX5, BAX, CHFR, JADE2, NIBAN1, OPHN1, THBS1, COL6A3, ADGRL2, GPX2, ANXA6, DCN, DHRS3, HERC6, POLR2D, SOBP, PLN, OAS1, ERAP2, ORM1, ZIC1, DDR2,
SLC4A4, EPRS1, FAIM, GPI, COL14A1, FMO2, MYH11, SERPINA5, AK4, ABCA1, AKIRIN1, LITAF, ALB, ASCL1, ELOVL2, PTGES, RGS4, IFI6, NCOA3, ARPC1B, CXCL14, AOX1, SLC2A10, IFI27, WFDC1,
DDB2, MMP7, SP110, SEZ6L2, BST2, CEP15, PIK3CD, PAH, EEIG1, MYO1C, CRK, PABPC4, MT2A, COX5A, RELN, KLF6, BLTP2, ALDOB, POLR2I, CXCL8, LGALS3BP, FHL1, L1CAM, SERPINF1, MT1E,
SEMA3B, TRIM14, ADH1C, DKK3, CHD7, SP100, F3, DDX21, ALDOA, FKBP10, CHRDL1, TBX2, NELL2, PTGER4, CELSR2, NOLC1, KYNU, CCN2, C6orf62, PCOLCE, RRAGD, TGFBR3, VNN1, GSTM3, LAMB1,
TMEM47, SORD, SLC16A2, AQP3, CARHSP1, XAF1, RIPK2, ERP44, ASS1, S100A10, COX4I1, RET, NES, OSBPL9, MX2, RCAN1, POSTN, CTSG, ISG20, SFRP1, DEFB1, LGMN, TRAF4, PIPOX, ZNF91,
PITX3, PDGFRA, TFF1, RIGI, HAL, FILIP1L, HSPD1, MVP, DUSP3, CRELD2, MAPRE2, MBD1, FOS, WASHC4, CYBA, LRRFIP1, SYK, FAM222B, CREB3L1, AZIN1, UMOD, AHCY, COL9A3, HSPA5, ANXA3

Decreased expression (248):
MAP7, JCHAIN, TPSAB1, HOPX, CXCL10, TFEC, RGCC, RNASE1, MAGEB2, STXBP2, CXCL11, GJA1, C1QA, DEPP1, CXCL9, C1QB, IL18, CD9, MYB, UAP1, WDR7, SELENOP, FAM13A, BSG, TLN1,
TMEM106C, PCK1, CA12, SH3BGRL, CLIC4, COMMD3, CD320, RNF19B, SPRED2, CD40, MET, TFF3, EIF1AY, MTCL1, FBN2, MYO1D, TSPAN13, PTH2R, PDGFC, ABCC4, APOLD1, FGFR3, KRAS, TCEAL9, CLIC2,
RIN2, CXCL13, SSX1, GTF2A2, DAB2, MMP1, CREB1, ZBED2, ENPP2, MMP13, SMYD3, TNS3, RXRA, CEBPA, DYNLT1, CAV1, KCTD5, FIS1, B4GALT3, TYMS, RPS5, ESM1, RIT1, RHOA, H2BC12,
CTSZ, NUSAP1, RACGAP1, ARNT2, TNFRSF17, PSMD10, ATP6V1D, BTK, PMP22, CLCN3, MAGEA3, CLDND1, NXT2, SOCS1, CENPU, SLC1A3, KRT14, OGT, PEA15, UGT8, CDKN3, CENPT, TSPAN12, CPB1, TGFB1,
EZH2, APLP2, CHKB, KIAA0930, PRDX4, CLCA2, TCF4, RBX1, SGMS1, TUBB4A, FTH1, TPD52, HMG20B, PXN, FAM3C, CPSF4, GNA11, SPARCL1, MALL, CDKN2A, RHOB, HMGXB4, ANGPTL4, SDHAF3, COXFA4L2,
ZNF395, FAM117A, VSIG4, PRMT3, EML3, HMGB3, MAGED1, SLC39A6, CHN1, CASP2, TMPRSS4, HIC2, EVI2A, SPTSSA, GRIA2, YWHAE, WT1, FBXO11, SHC1, EIF2AK2, CD86, MYOF, H1-2, RAB38, NNMT,
GNG10, PMF1, CHI3L1, MEST, MARCHF1, COL4A5, FCGR2B, NXN, DGS2, RAB33A, EREG, HDDC2, SLC7A8, ABCG1, ORC1, CDK2AP1, CKS2, PFKM, AP5M1, CKAP2, ANGPT2, FOCAD, CD163, SLC2A5, DLG1,
EHF, CLU, ALOX5AP, P4HTM, CYB5A, NIT1, PAIP1, ADAM9, PBK, TMEM134, GPX1, EMX2, SLC38A6, FAM30A, STAB1, IPO13, TENT4A, PDP1, PAXIP1, EXPH5, HOXB6, ITGA6, NOVA1, CFTR, TOP2A,
ATG4A, ST18, DUSP14, POP4, SLC6A8, FOLR1, CTNND1, TESMIN, TPST2, SFTPB, ITGAM, NDP, KDM5D, RGS13, APOD, CCNB2, ALOX5, CCNG2, PGF, CDC42BPB, SPINT2, FCER1G, TNK2, PLA2G7, NCSTN,
KRT18, NGDN, AKR1B1, RHEBP1, FPR3, MLLT11, CCN3, KRT15, DUSP10, CCL13, EMP3, DPM3, LRP12, UXT, PTGS2, TRIO, LILRB4, NNT, DESI1, SI, TMSB15A, PSMD3, MAOA
